Organism: Homo sapiens
Source: Enrichr library LINCS L1000 Chem Pert
Set type: genes differentially expressed after treatment with a drug or compound
Resource: https://clue.io/

Up-regulated or higher (124):
ABCC4, ABCG1, ADIRF, ALG13, AMIGO2, ANKRD36B, APPBP2, ATP9A, AZU1, BASP1, BCAM, BPTF, CAMLG, CCL4, CCNG2, CDC42BPB, CDH2, CDIPT, CDK5RAP3, CHI3L1, CIRBP, CST1, CST3, DIAPH2, DLG5,
DNAJC12, DSP, DUSP4, ELANE, FNDC3B, FOXO3, FXR1, GAB2, GDPD5, GJA1, GOLGA8A, GOLGA8B, GOLGA8H, GOLGB1, HSD17B11, HSP90B1, ICA1, ID4, IGF1R, IGFBP3, IMPDH2, INSR, IRS1, IRS2, ITGAV,
JAG1, KAT6B, KCNMA1, KDM4B, KDM5B, KIZ, KMT5B, LAMA3, LAMA5, LAMB2, LDOC1, LOC100272216, LOC100505650, LOC399491, MAN2B1, MAST4, MZF1, NDRG1, NOP53, NPEPL1, NPIPA1, OBSL1, OFD1, OGT, OSBPL10,
P4HTM, PBX1, PDGFD, PDLIM5, PILRB, PKD1P1, PLEKHA5, PNISR, PNRC1, PON2, PTN, QARS, RAB13, RASSF2, RBM39, RBM5, RGL2, RGS4, RGS5, RNASET2, RPL31, SATB1, SEMA4C, SGK1, SLC25A6,
SLC35E2B, SMYD2, SORL1, SPARCL1, SPATA20, SPDEF, SPSB3, TENT5A, TFPI2, TGM2, TLE1, TM4SF1, TNFRSF21, TPP1, TRA2A, TTC17, TTC3, VPS51, WT1, ZMIZ1, ZNF292, ZNF580, ZNF83, ZNF91

Down-regulated or lower (131):
- AK1 (adenylate kinase 1)
- AKR1B10 (aldo-keto reductase family 1 member B10)
- ANP32E (acidic nuclear phosphoprotein 32 family member E)
- APOBEC3B (apolipoprotein B mRNA editing enzyme catalytic subunit 3B)
- ASF1B (anti-silencing function 1B histone chaperone)
- ATAD2 (ATPase family AAA domain containing 2)
- ATF3 (activating transcription factor 3)
- BIRC5 (baculoviral IAP repeat containing 5)
- BLM (BLM RecQ like helicase)
- BRCA1 (BRCA1 DNA repair associated)
- BTG3 (BTG anti-proliferation factor 3)
- CCNA2 (cyclin A2)
- CCND2 (cyclin D2)
- CCNE2 (cyclin E2)
- CDC20 (cell division cycle 20)
- CDC25A (cell division cycle 25A)
- CDC45 (cell division cycle 45)
- CDC6 (cell division cycle 6)
- CDK1 (cyclin dependent kinase 1)
- CDK2 (cyclin dependent kinase 2)
- CDKN3 (cyclin dependent kinase inhibitor 3)
- CEBPG (CCAAT enhancer binding protein gamma)
- CENPM (centromere protein M)
- CENPU (centromere protein U)
- CEP55 (centrosomal protein 55)
- CHEK2 (checkpoint kinase 2)
- CKAP4 (cytoskeleton associated protein 4)
- CKS1B (CDC28 protein kinase regulatory subunit 1B)
- CKS2 (CDC28 protein kinase regulatory subunit 2)
- CLIC4 (CLIC family member 4)
- CSTA (cystatin A)
- DBI (diazepam binding inhibitor, acyl-CoA binding protein)
- DDIT4 (DNA damage inducible transcript 4)
- DHFR (dihydrofolate reductase)
- DTL (denticleless E3 ubiquitin protein ligase adapter)
- EBP (EBP cholestenol delta-isomerase)
- EIF4EBP1 (eukaryotic translation initiation factor 4E binding protein 1)
- ELOVL6 (ELOVL fatty acid elongase 6)
- EXO1 (exonuclease 1)
- EZH2 (enhancer of zeste 2 polycomb repressive complex 2 subunit)
- FANCI (FA complementation group I)
- FBLN1 (fibulin 1)
- FCGBP (Fc gamma binding protein)
- FEN1 (flap structure-specific endonuclease 1)
- GINS1 (GINS complex subunit 1)
- GINS2 (GINS complex subunit 2)
- GINS4 (GINS complex subunit 4)
- GSTM3 (glutathione S-transferase mu 3)
- H4C3 (H4 clustered histone 3)
- HACD3 (3-hydroxyacyl-CoA dehydratase 3)
- HOXC6 (homeobox C6)
- IDI1 (isopentenyl-diphosphate delta isomerase 1)
- IGHD (immunoglobulin heavy constant delta)
- ITGAE (integrin subunit alpha E)
- LIG1 (DNA ligase 1)
- LMNB1 (lamin B1)
- LMO4 (LIM domain only 4)
- LSM4 (LSM4 homolog, U6 small nuclear RNA and mRNA degradation associated)
- MAD2L1 (mitotic arrest deficient 2 like 1)
- MAMLD1 (mastermind like domain containing 1)
- MBP (myelin basic protein)
- MCAM (melanoma cell adhesion molecule)
- MCM10 (minichromosome maintenance 10 replication initiation factor)
- MCM2 (minichromosome maintenance complex component 2)
- MCM3 (minichromosome maintenance complex component 3)
- MCM4 (minichromosome maintenance complex component 4)
- MCM5 (minichromosome maintenance complex component 5)
- MCM6 (minichromosome maintenance complex component 6)
- MCM7 (minichromosome maintenance complex component 7)
- MELK (maternal embryonic leucine zipper kinase)
- MGP (matrix Gla protein)
- MTHFD2 (methylenetetrahydrofolate dehydrogenase (NADP+ dependent) 2, methenyltetrahydrofolate cyclohydrolase)
- NCAPG2 (non-SMC condensin II complex subunit G2)
- NDUFA6 (NADH:ubiquinone oxidoreductase subunit A6)
- NEMP1 (nuclear envelope integral membrane protein 1)
- NQO1 (NAD(P)H quinone dehydrogenase 1)
- NTRK2 (neurotrophic receptor tyrosine kinase 2)
- NUP93 (nucleoporin 93)
- OLFM1 (olfactomedin 1)
- OLFM4 (olfactomedin 4)
- ORC6 (origin recognition complex subunit 6)
- PARP2 (poly(ADP-ribose) polymerase 2)
- PBK (PDZ binding kinase)
- PCK2 (phosphoenolpyruvate carboxykinase 2, mitochondrial)
- PCLAF (PCNA clamp associated factor)
- PCNA (proliferating cell nuclear antigen)
- PHGDH (phosphoglycerate dehydrogenase)
- PHLDA2 (pleckstrin homology like domain family A member 2)
- PMAIP1 (phorbol-12-myristate-13-acetate-induced protein 1)
- PNP (purine nucleoside phosphorylase)
- POLE2 (DNA polymerase epsilon 2, accessory subunit)
- POLE3 (DNA polymerase epsilon 3, accessory subunit)
- POLR3K (RNA polymerase III subunit K)
- PRC1 (protein regulator of cytokinesis 1)
- PSAT1 (phosphoserine aminotransferase 1)
- PSMC3IP (PSMC3 interacting protein)
- PSPH (phosphoserine phosphatase)
- PTTG1 (PTTG1 regulator of sister chromatid separation, securin)
- RAB11FIP1 (RAB11 family interacting protein 1)
- RAD51C (RAD51 paralog C)
- RANBP1 (RAN binding protein 1)
- RCAN1 (regulator of calcineurin 1)
- RFC2 (replication factor C subunit 2)
- RFC3 (replication factor C subunit 3)
- RFC4 (replication factor C subunit 4)
- RFC5 (replication factor C subunit 5)
- RNASEH2A (ribonuclease H2 subunit A)
- RPA3 (replication protein A3)
- RPL39L (ribosomal protein L39 like)
- RRM1 (ribonucleotide reductase catalytic subunit M1)
- RRM2 (ribonucleotide reductase regulatory subunit M2)
- SESN1 (sestrin 1)
- SHCBP1 (SHC binding and spindle associated 1)
- SKP2 (S-phase kinase associated protein 2)
- SMC2 (structural maintenance of chromosomes 2)
- STMN1 (stathmin 1)
- TACC3 (transforming acidic coiled-coil containing protein 3)
- TFRC (transferrin receptor)
- TIGAR (TP53 induced glycolysis regulatory phosphatase)
- TIMELESS (timeless circadian regulator)
- TIPIN (TIMELESS interacting protein)
- TK1 (thymidine kinase 1)
- TMEM97 (transmembrane protein 97)
- TMPO (thymopoietin)
- TNC (tenascin C)
- TRIP13 (thyroid hormone receptor interactor 13)
- TUBG1 (tubulin gamma 1)
- TYMS (thymidylate synthetase)
- VRK1 (VRK serine/threonine kinase 1)
- ZWILCH (zwilch kinetochore protein)
- ZWINT (ZW10 interacting kinetochore protein)

Gene set: LJP006 LNCAP 24H-AZD-8055-0.12
